# MAPK7 constitutive activation human GSE17939 sample 2307

Organism: Homo sapiens
Source: Enrichr library Gene Perturbations from GEO
Set type: genes differentially expressed after knockdown, knockout, mutation or overexpression of the named gene
Resource: http://www.ncbi.nlm.nih.gov/geo/

Up-regulated or higher (299):
NEAT1, COX8A, ANXA2P2, ABLIM3, BZW1, HSPA12B, FKBP1A, MT1HL1, DCAF6, MT1H, MMRN2, GSTO1, C14orf119, STOM, SH3BGRL3, S100A10, MIF, SHC1, PSMB3, UBE2C, CD63, MT2A, RPL18AP3, TUBB, PEF1,
HYAL2, SYNGR2, ECI2, TMBIM1, AHNAK2, UQCRC1, LMNA, ANXA7, ZNF185, AP2M1, MPZL2, KLF2, YWHAG, LDHA, CYFIP1, SIGIRR, ICAM2, IER5, TINAGL1, POLR2L, MKNK2, TRIOBP, GRB14, CDH11, NOS3,
STING1, PKIG, ITGA6, MT-ND4, CDC25B, RAC2, CALR, NQO1, BLCAP, SDCBP, EIF4H, BCAP31, LGALS3, ARL6IP5, LYPD1, KLF4, RPL34, TLNRD1, ACVRL1, TPM4, NCOA4, SULT1A4, MYOF, RPL8, RGS4,
NPEPPS, ITPR3, CD9, CS, MT-CO1, EMP1, SMAGP, ATP6V1F, EMP3, PLAT, MGP, TEK, RPS28, LRRC8A, ACADVL, RFLNA, ERH, THBD, SGK1, MT1E, PLP2, ARPC1B, S100A11, MT-ND3, RNASE1,
TUBA4A, SRPX, NDRG1, PEAR1, GLUD1, CALM2, EIF6, WDR1, CCN3, RAB11A, HSPB1, DKK1, MT1X, HDAC1, FOSL1, NIBAN2, ITGA5, FXYD5, IFITM3, NDUFA1, ECSCR, CPE, IGFBP4, KCTD12, FAM107A,
DPYSL2, SERPINH1, ATP6AP1, NDUFA12, ANXA2, RPS5, TBCB, TUBB3, TIMP1, SBDS, HSP90AB1, GPI, GPRC5A, EIF3CL, ATP6V1D, SYNPO, LOC100505584, CCND1, NID2, MT-ATP6, SLC29A1, DDIT4, CALU, CLU, ACTN4,
VAMP3, PPIA, MALL, LIMS2, VPS28, GRN, PECAM1, H4C3, KRT18, PDCD6IP, ENO1, UAP1, TUBB6, SHISA5, CDC37, LINC00520, EHD1, SULT1B1, VAT1, SULF1, CREB3, RRAS, BCAR3, MGLL, CLIC1,
PRELID1, RHOJ, HEG1, ATOX1, H3-3B, PPP1CA, PRXL2B, PROCR, IFI27, BSG, S100A6, ASAP2, SEMA3F, INPP1, SELENON, HMGA1, ARPC1A, ID1, PLSCR3, NCEH1, SPOCK1, SERPINB2, ACTB, EPAS1, FSTL1,
RAP1B, SOD1, JOSD1, PHB2, NEK7, TNFRSF1A, CD81, UBA1, MT-ND2, NFKBIA, ELK3, ARF1, STARD4, CFL1, RPL36A, MYADM, IFITM2, EZR, GBE1, ATP5ME, MT-CO2, ANXA3, ANXA4, TEAD4, TGM2,
YBX1, CD99, GNAI2, SYNE3, HLA-E, GNB2, EHD2, ELOVL1, CAPN2, PRDX1, HERPUD1, LGALS1, DSTN, DHRS9, CORO1C, RPL35, NDRG4, PKD1P1, NOP10, PTGER4, IER2, HPCAL1, PMP22, PSAP, DNASE1L1,
IL33R, BANF1, PFN1, TMSB10, CRIP2, CAPNS1, ADAMTS1, ALDOA, TSPO, PON2, CSF2RB, GAPDH, CD55, EFHD2, ADAM15, PKM, PALM2AKAP2, CTSL, C19orf33, MVP, GUK1, SHANK3, MLKL, PEA15, KLF10,
AIDA, IGFBP6, PLOD3, RTL8C, GIMAP6, NTN4, CD59, ADIRF, RHOA, PTGES3, SLCO2A1, PLPP3, UQCRQ, TUBB4B, SRP14, CAVIN1, MTCH1, ENG, TRMT112, AXL, MYO1C, PODXL, DUSP1, PNP

Down-regulated or lower (301):
DUSP6, COPB1, RCN2, MTUS1, TCEAL9, ARF4, NDUFB5, BCAT1, RND3, CDK17, TMEM123, DERA, FHL2, GNG5, NMT2, HOXA9, MAP1LC3B, TSPAN13, ECHS1, BLOC1S5, PRDX4, ITGAV, LDHB, GPX4, GNG11,
BASP1, TOP2B, TPM1, MRPL33, RPL7, RGL1, TNFSF15, RPL21, TUBA1A, DPM1, MMRN1, MTMR10, EDN1, NDUFS5, POLR2B, FLRT2, RPL39, RPL27, PLS3, NACA, TMSB4X, CDK4, CDK2AP1, GGH, EIF3E,
CXCL8, SNRPD3, H2AZ1, HDAC2, LAP3, FRMD6, PCLAF, TMEM263, EFEMP1, MYL12A, RAI14, HSP90AA1, NDUFAB1, SOX4, RPL4, TCIM, SUB1, ARHGAP29, SLC38A2, APLN, ZNF146, FABP5, TGFB1I1, ODC1, RLIM,
F2RL1, ALDH1A1, NAA50, COL4A1, TMEM258, EEF1B2, HMGN3, DDX47, EFNA1, BIRC2, WWTR1, SNHG6, STX12, ACTG1, IGFBP7, KRT10, PSMA4, MLLT11, HNRNPA1, UROD, LYPLA1, TUBA1C, PSMC6, DNAJB4, EEF1A1,
RPS6, MRPL3, THBS1, FAM91A1, ATP1B1, CCNG1, KIT, SRP9, DANCR, ARHGAP18, CNN3, CAV1, GTF3C6, PRKACB, GJA1, DYNC1I2, OCIAD2, LIMS1, ATP1B3, TBCA, FTH1P5, MIR4435-2HG, CIAO2A, PHF10, SARAF,
GASK1B, CBX3, RPL11, KPNB1, RPS20, VDAC2, NAP1L1, TCF4, HNRNPK, RCN1, OAT, BZW2, TGFBR2, TXNRD1, CBX1, ENC1, FAM107B, TBC1D4, MRPL1, RAN, MAT2B, ARMCX2, TANK, RPL22, TNPO1,
COL4A2, LUZP6, HMGN1, RPS8, CEP170, NIPSNAP2, PLOD2, RPL26, LRRC70, GMFB, H3P6, PRRG1, RTN4, CCN1, GPX1, SHLD2, YWHAQ, MORF4, TNFSF4, EEF1A1P9, ID3, RPS3A, BEX3, MAGED1, MORF4L1,
GABARAPL1, TMEM237, YPEL5, RPL9, PTX3, PPP1CC, SMS, STARD3NL, YIPF5, GPX8, CCN2, RPL3, HSPD1, PGAM1, MICU2, SLC7A11, RPL19, FNBP1L, GNG12, NDUFS6, ADM, ETFA, SEC11A, SEPTIN10, ESM1,
DBI, ZNG1A, TOMM20, WDR82, RPL24, CRIM1, CASP7, CYTL1, NPM1, CDC50A, FAM43A, SEC14L1, TPT1, MAP1B, ARMCX6, SOX17, FILIP1L, MRPL15, RPS14P3, PABPC3, CDKN1B, RPL5, MYH10, ARL6IP1, KIF5B,
CCL2, FABP4, FNDC3B, KARS1, TGFB2, CD274, GALNT1, RPL36, TMA7, CDR2, GLIPR1, MRPS21, COX7A2L, NUDT4, COX5A, RALA, PSMB1, DCAF12L1, C6orf62, PXDN, MGARP, HIF1A, CCT2, FN1, SMAD1,
TIPARP, EEF2, NDUFA6, LAMB1, TMEM47, FAM171A1, RPL6, SLC7A7, PARK7, RPL22L1, VOPP1, GABARAP, LAPTM4A, TM4SF18, SKP1, LINC01013, CLDN11, CCT6A, FTH1, SELENOF, RPS25, SNRPG, MAFF, NUAK1, YTHDF2,
TFPI2, MRFAP1, RTRAF, EMCN, UBA2, PIM3, PRAG1, LINC02915, IRF2BPL, RGS3, SUMO2, MARCKS, NUCKS1, RPL10A, CDH2, CISD1, ABRACL, RPS27L, NSA2, CTHRC1, RPS26, HMGN2, ATP6V1G1, DYNLT1, BMP4,
PRNP

Study: GSE17939
